Organism: Mus musculus
Source: Enrichr library SysMyo Muscle Gene Sets
Set type: genes differentially expressed in disease samples or models against controls
Resource: http://sys-myo.rhcloud.com/

Up-regulated or higher (160):
Mt1, Atad3a, Zfp280d, Klf9, Chkb, Fam107a, Ctxn3, Myrip, Adgrf5, Pcf11, Camk2n1, Ehhadh, Snhg6, Pttg1ip, Vegfd, Atosa, Tango2, Gnl3, Dnajb6, Ca14, Mrpl41, Kctd18, Kdm6a, Resf1, Gpc3,
Ifrd1, Rora, Cdh19, Rabggtb, Fzd4, Chic2, Asb5, Apod, Rbm25, Pals1, C920006O11Rik, Gpihbp1, Gucd1, Fam76b, Nfil3, Nudt18, Atp6v1h, Chd7, Ccnl1, B4galt1, Cdkn1a, Luc7l, Srsf11, Pde7a, Tgfbr3,
Garre1, Galnt15, Bet1l, Pan2, Gas5, Orc6, Cebpd, Hnrnpk, Cish, Nmb, Rbm48, Txndc9, Napb, Gata2, Cdc14b, Acss1, Wbp1l, Gnmt, Sun2, Srrm1, Flvcr1, Slc35b3, Tbk1, Acvr1b, Ube2i,
Scyl3, Gramd1b, Rps27, Pik3r1, Mt2, Agt, Mllt10, Cfh, Fbxl3, Sbf2, Phaf1, Hectd1, Xpa, Vldlr, Fmnl2, Matr3, Lrg1, Pnisr, Rhoj, Xdh, Riok1, Bnip3l, Sec24a, Zfp207, Htra1,
Rbm39, Filip1, Zfas1, Klhl24, Snhg8, Abi1, Trpm7, Dhtkd1, Fmo2, Ms4a4d, Adamtsl1, Foxo1, Srsf6, Flcn, Rc3h1, Actc1, Sdc4, Adm, Ncmap, ADSS, Procr, Dhx15, Mocs1, 2410006H16Rik, Mlf1,
Ramp2, Klf15, Anapc16, Spsb1, Snhg12, Ggnbp2, Spidr, Trp53inp1, Rgs2, Timp3, Gm20632, Irf2bpl, Fcho2, Trp53bp2, Cdc14a, Snhg5, Gpt2, Slc20a2, Opcml, Irf2bp2, 1110059G10Rik, Slc43a3, Ankrd33b, Sf3b1, Zbtb16,
Sra1, Cth, Kdm3a, Ebf2, Snord22, Ppp1r15a, Ccdc59, Adh1, Snrnp48, Map3k6

Set: MGS929 Murine age86wk skel muscle S6K1 KO v WT E-MEXP-2320
Study: E-MEXP-2320
